Set: CPC013 VCAP 6H-stock1s-03920-10.0
Species: Homo sapiens
Database: Enrichr library LINCS L1000 Chem Pert
Set type: genes differentially expressed after treatment with a drug or compound
Resource: https://clue.io/

Up-regulated or higher (19):
- CREBL2 (cAMP responsive element binding protein like 2)
- ZNF83 (zinc finger protein 83)
- RASGRF1 (Ras protein specific guanine nucleotide releasing factor 1)
- FSTL3 (follistatin like 3)
- SESN1 (sestrin 1)
- MNAT1 (MNAT1 component of CDK activating kinase)
- CALHM2 (calcium homeostasis modulator family member 2)
- AOAH (acyloxyacyl hydrolase)
- FXYD5 (FXYD domain containing ion transport regulator 5)
- ARHGAP28 (Rho GTPase activating protein 28)
- CA12 (carbonic anhydrase 12)
- BMP10 (bone morphogenetic protein 10)
- ZNF821 (zinc finger protein 821)
- RETREG2 (reticulophagy regulator family member 2)
- ALDH3A2 (aldehyde dehydrogenase 3 family member A2)
- NAXD (NAD(P)HX dehydratase)
- NOTCH1 (notch receptor 1)
- DCPS (decapping enzyme, scavenger)
- DSG2 (desmoglein 2)

Down-regulated or lower (15):
PPFIBP2 HDGFL3 MOG P2RY13 PPIA TPI1 TANK CGRRF1 KDM4A CNPY3 PDE4DIP IL6ST SMYD3 IFNA14 LOC145678
